Silenced gene: ESX1
Species: Homo sapiens
Database: CM4AI KOLF21J CRISPRi Gene Perturbation Atlas, Harmonizome

Up-regulated genes (247):
ACBD5, ADAM2, ADAT3, ADTRP, AGPS, AKT3, ALG10B, ANG, ANGPTL8, ANKRD12, ANKRD36C, APOL3, ARGFX, ARK2N, ARMCX5-GPRASP2, ARSH, ASB11, ASB12, ASCL1, ASTL, BHLHA9, BHMT2, BTLA, C5orf46, CAPSL,
CCDC126, CCER2, CCL20, CCR4, CD274, CD46, CD68, CD84, CDKN2A, CELF3, CFAP65, CFC1, CHD9, CHI3L1, CHIT1, CHRNG, CIAO3, CLDN14, CLDN34, CLEC4A, CLPTM1L, CNTF, COL7A1, COPS2, CORO6,
COX7B2, CPA3, CPS1, CROCC2, CRTAM, CRTC1, CSAD, CSF3R, CSNK1G3, CTSE, CTXND1, CXCL1, CYS1, DCAF8L2, DCN, DECR1, DEFB131B, DENND2D, DGCR2, DHH, DIPK1C, DIRAS2, DPYSL3, ECRG4, EFCAB11,
ELAC2, ELF5, ERFL, ERICH6B, EVI2A, FADS3, FAIM2, FAM90A1, FAM90A26, FILIP1L, FMO2, FMO3, FOXC1, FOXD3, GAL3ST2, GASK1B, GATA2, GCM2, GFI1B, GGT5, GHRHR, GML, GNG12, GNGT2, GPR101,
GPR142, GPR179, GRAPL, GSTA5, GSTT2, HAO2, HCRT, HDHD3, HPR, HSPA1L, HUS1B, IL27RA, IL36R, IL40, ISLR2, ITGAE, ITIH6, JCHAIN, KIAA1210, KLHL6, KLRC1, KRT3, KRT80, LENEP, LGALS12,
LGALS14, LGI1, LRBA, LRG1, LRRC24, LRRC38, LRRC43, LRRC66, LTK, LVRN, LYVE1, MAPK9, MARCOL, MINDY4B, MYO1G, NACA2, NBN, NEURL3, NKAIN1, NLRP14, NLRP3, NNMT, NOD2, NOMO3, NOX1,
NR0B1, NR2E1, NR2F2, NRGN, NRN1, NRXN3, NUP214, OR10G4, OR11A1, OR1R1, OTOP1, OXER1, OXGR1, PADI6, PALMD, PARP2, PAX6, PCDHA6, PCDHB15, PCDHB7, PCDHGB4, PCDHGC5, PCP4L1, PDRG1, PDZD9,
PGR, PLA2G5, PLCB1, PLCZ1, PLIN1, POTEJ, PRELP, PRR29, PRSS33, PTH1R, PTPRC, QRFP, RAB17, RBBP8NL, REPS2, RHD, RIN1, RNASE11, RNASET2, RNF113B, RNF39, RPL22, RPP21, RSPH10B, RSPH4A,
RTN4RL2, RTP3, RUVBL2, SCPPPQ1, SERPINB2, SIGLEC7, SKOR2, SLC10A5, SLC13A5, SLC22A9, SLC35C1, SLC36A3, SLC38A3, SLITRK3, SLN, SNTN, SOCS2, SOSTDC1, SPAG6, SPATA31G1, SPATA9, SPDYC, SPNS3, STRAP, TAF7L,
TBPL2, THEMIS, TMEM175, TMIGD3, TMPPE, TMPRSS7, TNFSF13B, TP53BP2, TPR, TRARG1, TRIM52, UCN, UNC13C, UQCC3, USP26, VWA3A, WHR1, WNT10B, WNT2, ZAP70, ZNF492, ZNF585B
